BRD-K67619794_2,6-difluoro-N-{4-[2,2,2-trifluoro-1-hydroxy-1-(trifluoromethyl)ethyl]phenyl}benzamide_HT29_6.0_h_10.0_um
Homo sapiens, Harmonizome dataset LINCS L1000 CMAP Signatures of Differentially Expressed Genes for Small Molecules

Set type: small molecule perturbation
Association: gene-small molecule associations by differential expression of gene following small molecule perturbation
Measurement: gene expression by L1000 assay

Increased expression (13):
- CLCN3 (Cl-/H+ antiporter 3)
- PIEZO2 (piezo type mechanosensitive ion channel component 2)
- AQP3 (aquaporin 3 (Gill blood group))
- GPRC5A (G protein-coupled receptor class C group 5 member A)
- SLPI (secretory leukocyte peptidase inhibitor)
- CNPY3 (canopy FGF signaling regulator 3)
- RARRES1 (retinoic acid receptor responder 1)
- TRIM16 (tripartite motif containing 16)
- RBM47 (RNA binding motif protein 47)
- TGM2 (transglutaminase 2)
- KLK6 (kallikrein related peptidase 6)
- FXYD3 (FXYD domain containing ion transport regulator 3)
- CYB561 (cytochrome b561)

Decreased expression (11):
- ANPEP (alanyl aminopeptidase, membrane)
- ARMCX2 (armadillo repeat containing X-linked 2)
- CPE (carboxypeptidase E)
- DPT (dermatopontin)
- FST (follistatin)
- H2BC8 (H2B clustered histone 8)
- MT1F (metallothionein 1F)
- PCP4 (Purkinje cell protein 4)
- PLEKHM1 (pleckstrin homology and RUN domain containing M1)
- SULF1 (sulfatase 1)
- TGFB3 (transforming growth factor beta 3)
